Organism: Mus musculus
Source: Enrichr library RummaGEO DrugPerturbations 2025
Set type: genes differentially expressed after treatment with a drug or compound
Resource: https://rummageo.com/

Down-regulated or lower (10):
- Epor (erythropoietin receptor)
- Pcdha5 (protocadherin alpha 5)
- Prex1 (phosphatidylinositol-3,4,5-trisphosphate-dependent Rac exchange factor 1)
- Cyp26b1 (cytochrome P450, family 26, subfamily b, polypeptide 1)
- Mettl25 (methyltransferase like 25)
- Cd8b1 (CD8 subunit beta 1)
- Pls3 (plastin 3 (T-isoform))
- Ier5l (immediate early response 5-like)
- Fkbp9 (FK506 binding protein 9)
- pc (phocomelic)

Set: GSE190157 0 V 2 BLEOMYCIN MOUSE
Study: GSE190157
